AD-51-LE62_1uM
Homo sapiens, Harmonizome dataset NIBR DRUG-seq U2OS MoA Box Gene Expression Profiles

Dose=1uM, Racepinephrine, alpha-Adrenoceptor Antagonists targeting ADRA1B (Novartis, 838)

Link: https://pubchem.ncbi.nlm.nih.gov/compound/838
Set type: drug perturbation
Association: gene-drug perturbation associations by differential expression of gene following drug perturbation
Measurement: gene expression by RNA-seq

Increased expression (184):
TIMP1, CDC20, MT2A, TGM2, VGF, KRT18, TM4SF1, AVPI1, INSL4, PFN1, PLAUR, BCL2A1, KRT17, MT1E, HSPA8, CSRP1, UPP1, EXTL3, ADRM1, PDLIM4, SDC4, MAP2K3, KIFC3, ATP6V0B, SLC3A2,
MCL1, DMBT1, CLMB, PHLDA2, NOP16, ITGA3, PLEC, EPHA2, SMAGP, MRPS34, KRT81, FOXD1, ARFGAP1, HRNR, RPP21, FOSB, KRT34, KLF16, RNF145, PHC2, KISS1, IRAK1, HMGA1, TIMM13, TMEM171,
SPNS1, ETV4, ARC, C11orf24, ARPC4-TTLL3, TMEM147, ACTG1, IL11, PIMREG, TOMM40, C11orf86, SMTN, CCNB1, PPY, CD59, GRAMD1B, ZYX, EXOSC4, SPHK1, RPS19BP1, LINC02762, PFDN2, UBTD1, IER3, TMED3,
TAGLN, DVL1, THBS1, IMP4, EIF3G, SEMA7A, IPO4, SPRR2D, MAFF, CDH4, SLC52A2, CCL3, TMBIM6, PPM1F, GPR3, PXDN, KRT6A, RRP9, RHOF, PIEZO1, ZNF593, KRTAP2-3, NECTIN2, CTTN, EMILIN2,
BEX2, SLC7A5, PLOD3, NOC2L, EFHD2, SRMS, SSR3, G0S2, IL1A, IMPDH1, PPIF, LAMA1, NR4A3, JMJD6, ITM2C, RPS2, FXYD5, LSR, WDR74, S100A11, ITPRIP, ATG101, NIBAN2, GAS2L1, MED10,
CIB1, NNMT, NOSIP, PHF5A, BOP1, TADA3, LRWD1, NME1, LRRC8A, PPIB, FOSL1, SNU13, SLC35F6, AXIN1, CCN2, GDF15, ERCC1, ZNF787, KRT75, TMEM208, MGAT5, SURF4, CHPF, CSRNP1, EIF5AL1,
POLR3H, SNRPD2, COMMD5, OLAH, NOP2, MAPKAPK2, IL1B, DUSP7, REEP4, COTL1, NOL6, LTBR, TXNL4A, GSTP1, POLR2F, SCYL1, CTPS1, MRPS2, PPP1R15A, ITGA5, IL24, GNG5, TRIB3, LY6G6C, TRPM2,
DYNLL2, WWC1, MAPKAPK3, MBOAT7, KCNN4, QSOX1, AUP1, OCIAD2, CAPN15

Decreased expression (262):
TUBB, DHRS2, TMSB4X, HSPA1A, EDN2, CLPTM1L, CPA4, PCLAF, TPM1, TUBB4B, GABARAP, RRM2, LOXL4, AP1M2, STMN1, BMP4, EEF1A1, APOBEC3B, TUBA1C, AKIP1, LRRN1, MXD3, JUND, TUBB2B, TUBA3C,
CXCL14, CALM2, TYMS, ERG28, HDAC5, TUBA1A, CACFD1, JPT1, PCLO, PPIC, TUBA1B, ARL6IP1, SMIM29, GADD45B, GINS2, MUSK, ZSCAN2, CYB5A, MAGED1, GNAS, RPS3, GSTM4, KANK2, RPS4X, NAP1L1,
TOP2A, ZKSCAN2, MCM3, MCM6, UNK, ABHD4, UBC, TNNI3, RHOBTB3, PALLD, TEAD2, SCD, PDLIM1, SUN3, ARHGEF40, FDFT1, PLCXD1, TUBA4A, GSN, RPL5, CSDC2, C1orf198, LMCD1, PKP2, CIRBP,
TPT1, ACKR3, HSD17B4, DDB2, BRK1, TEDC2, CENPM, TNS3, LRRC37B, RBM3, CARHSP1, IDH1, TRIR, PXMP2, FOXS1, MYL6, HNRNPD, MAB21L4, RNF187, RHOBTB1, RBP1, NCOR1, C19orf81, LCTL, POLA2,
PPM1D, RASA4B, AHNAK2, ESCO2, MELK, NPC2, MAGED4B, BEX3, WNT11, MCM7, RPS20, CKS1B, LDHB, NREP, HAPLN1, MAP1B, ALOX5, ZXDB, TARDBP, NSD3, MSMO1, SUPT7L, NFKBIA, HMGB2, CNBD2,
ID1, HNRNPC, TP73, KRT80, REXO2, CALM1, HEXD, RAP1A, CNFN, KPNA2, RPS27A, HEBP1, PNKD, ZWINT, YWHAH, ZNF71, MTA3, ABLIM1, ANAPC11, CSTF1, NDUFB1, DEPP1, DCBLD1, CCDC167, SCARB2,
TMEM37, DDX17, NUDT16L1, NIT1, ITGAE, EAPP, GLO1, SOX4, E2F2, SH3D19, PHPT1, STYX, RNF138, RIMS3, USP54, SIVA1, RTRAF, RPS27L, FUNDC2, KIF20B, SPECC1L, C1QTNF2, RPL23, WNT6, MORF4L1,
NXN, SUMO2, DHX57, VMA22, NDN, LMBR1, SSBP2, DAND5, ERC2, SCX, SCHIP1, SOD1, STRADA, MED7, RPS8, MCM5, LRIG1, ACSL3, APBB1, TMEM98, UBE2C, SLC44A1, WFS1, ERP29, CDKN1C,
ANP32B, RBM5, SFMBT1, CHAF1B, DIDO1, ARL4D, AKR1B1, SHOC1, DAAM2, SFT2D3, SNAPC1, MBOAT2, VAMP1, VPS54, EDIL3, ZNF33A, GSDMD, RPS16, SERPINB6, MYO18A, SPG21, HSPB1, CMTM8, RGS9BP, TMEM106C,
SLC38A2, FEN1, CDC42BPA, ATP1B1, PLCD1, APLP1, MOV10, HDAC11, PRAME, WDR76, PINK1, SPARC, HBP1, DNAJB2, MDK, QPRT, CENPI, EEF1A2, S100A10, SYT17, CREBL2, CUL4B, ASH2L, TCF19, F2R,
SYNPO, HNRNPDL, NMT2, CTDSPL2, ANXA2, PARP2, DPY30, CLTA, C12orf57, PGM3, DSN1, CMPK1
